# CPC019 A549 24H-cvf-csc-7 brd-a32595718-10.0

Organism: Homo sapiens
Source: Enrichr library LINCS L1000 Chem Pert
Set type: genes differentially expressed after treatment with a drug or compound
Resource: https://clue.io/

Up-regulated or higher (80):
ADCY2, CRBN, PTMA, TRIM13, CCKAR, SLC38A6, FERRY3, BCR, ASRGL1, PDE4DIP, HUNK, CPD, ALG8, DLEC1, WASHC3, ACTG1, PLVAP, PPFIBP2, ASMT, TAX1BP1, NPC1, CEP76, ATP6V0C, CDC40, PPARG,
MEIS3P1, GPR22, DBH, DDX31, TATDN2, PPP2R5D, IL22RA1, NSMAF, HOMER2, SLC30A10, PKP3, NAV2, MTMR7, ATP1A1, PPP1CC, CHRNA9, SH3BP5, ITGA4, FBXL12, CCL25, PID1, HNRNPAB, MAP2K2, NPM1, CDH3,
ITGA8, UBQLN2, TBC1D1, FOXRED2, ACKR4, GREM2, HSD17B11, NBR1, PLSCR2, AKR1B1, NCR3, CEP72, ZWILCH, DNMT3L, HUS1, CTBP2, ABCA5, ANP32A, IL6ST, C5, TAOK2, GAL3ST1, GZMA, MT1G, JPT2,
PPIA, PLCE1, GGCX, FRMPD1, NPY

Down-regulated or lower (108):
ABHD2, ABHD5, ACO2, ACOT7, ACTB, ADAM5, ADCY1, ADGRE3, ADI1, AGGF1, AHNAK, ALAD, ALDH9A1, ALDOA, ANKLE2, AP4S1, APAF1, APPBP2, ARHGEF40, ARL1, ARMC8, ASB1, ASB8, ATP6V1D, ATXN7L1,
B3GALT1, BABAM2, BBLN, BCAT2, BTN3A1, C2CD2, C6orf62, CACNG1, CADM4, CALCRL, CALY, CASQ2, CCL18, CD84, CDC16, CES3, CHL1, CHST3, CLEC1B, CNTLN, COL4A6, COL5A1, DAP, DAXX, DBN1,
DCAKD, DDX27, DEGS1, DLX4, DMD, EGFR, ERGIC3, FERMT2, FGFR1, FGFR2, FKBP14, FLAD1, FMO2, FOLH1, FXYD3, G3BP2, GABRG2, GALE, GFI1B, GMIP, GPATCH3, GPLD1, GPX7, GRK3, GRM1,
GUCY1A2, GUK1, H2AC8, HCG4B, HNRNPH2, HOXA11, HROB, IKBKE, IL1B, KIFBP, LAMA3, LRRC41, MBD3, NALF2, NGRN, OXCT1, PAFAH1B3, PGM1, PLSCR1, POP4, PSME2, PTK2, PTPRC, QTGAL, RAB31,
SACK1E, SHC1, STAT5B, TMEM267, TOR1A, WASF3, ZC2HC1C, ZNF10
